Perturbed factor: STAT2 (DataSet_02_18)
Species: Homo sapiens
Database: KnockTF
Method: differential expression after knockdown or knockout of a transcription factor or cofactor; direction is not given

Most changed genes, in the source's order (500):
STAB2, ATP6V1G2, STK32A, LOC100240735, POLR2J2, OGN, DGKI, BMP7, SEMA3D, ZNF704, GRIA3, SPOCK1, ZNF135, SAG, MDFI, GSTM5, BOLL, RPPH1, PRTG, RBFOX1, CYP4X1, DCLK1, PSORS1C1, PDGFRB, TLR7,
CCDC141, PRKCH, USH2A, ESR1, KIF5C, C6, SLCO5A1, PCDH10, RASGRF1, CACNA1C, FAM171B, PKHD1L1, NTRK3, LAMA2, SPMIP6, PRDM6, PRDM16, DIP2C, FBN3, C1QTNF1, LSP1, LILRB1, PDE1C, PKD1L2, AMOTL2,
SAMD5, LOC100130950, PLCZ1, GPATCH2, PPARGC1A, CYP1B1, ABCC8, PRODH, ASB2, GPR20, COL20A1, CHN2, PAQR5, ZIC1, H4C2, GLOD5, LRP2, PHEX, S1PR3, H4C12, HEATR4, CACNA1D, LOC100422737, TBX6, NRP1,
ADCY2, ARSI, DCC, MYRIP, ATL1, LILRB5, ABCC12, COL16A1, TMEM119, CFTR, NECAB2, TMEM132B, CDH13, ENKUR, DPYSL5, A2ML1, TNFSF15, SULF1, NRCAM, PMEPA1, FAM20C, LILRB4, PALLD, MYPN, TM4SF1,
CAPN8, TFPI2, IL13, PSG3, MSH4, PLEKHG1, MYOT, CTNNA3, SRL, PLA2G2A, TMEM150C, SCARA5, COX6B2, CD300C, GBP1, CPA5, B3GAT1, COL2A1, FAM180A, ZC3H12D, TRIM31, GBP4, CNGB1, TLL2, ITK,
C1orf21, DDC, AFF3, LGI2, OR2A20P, OLFML1, CNTN2, DISP3, H2AC21, MYRF-AS1, CADPS, INSYN2B, IL1RN, LOC440700, FHL1, TNC, ARHGEF10L, PACRG, MTUS2, APP, NPAS3, LAIR1, MOBP, EFCAB5, MEGF11,
PRPS1L1, CLDN2, FBXW10B, PSTPIP1, SELENOV, GEM, LMCD1, PKD2L2, FERMT1, TSPAN11, MAGEA10, LRRN4, EPB41L4A, CDK15, MMRN1, TNFRSF11A, BEAN1, TEDDM1, C16orf90, VASH2, DMGDH, IGFBP3, XPNPEP2, SOX21, FLI1,
GRIK3, HEPACAM, HEG1, SLC38A3, EBI3, CCN6, PRSS45P, SULT2A1, SLC22A8, VXN, HOPX, ANKRD18A, CCL3L3, MIR17HG, EMBP1, NRXN3, CRYGN, PCDH7, LMOD2, PSG6, OR2Z1, CXCR4, TTLL10, TNS3, ZFP2,
CHRNA3, WWC1, PSG8, LRRC1, PLAC8, ABCA9, NTNG1, KRT15, CD163, RAET1K, BPESC1, S100A14, MATN4, SERPINF2, SPRR3, FUT5, ERC2, GPHA2, ENPP2, RGL1, SLC45A2, MEIG1, EPHA8, SLC16A6, DTX4,
MASP1, KLB, CMTM7, DACT1, NKAIN1, EYS, LRRTM1, RASL12, LRRC2, WFIKKN2, ADAM32, RMRP, INPP4B, IGSF22, SULT1A4, PSG1, NPR3, PGLYRP3, H1-5, VIPR1, THSD7A, MPO, KIF26A, ZNF532, GLI3,
SV2C, DPP6, ZNF365, CHRNA1, SYCP3, TRIM55, HMGA2, BMPER, JCAD, MYO7B, DCLK2, NPAS2, SYNPO2, SCN4B, RIMKLA, C9orf50, ZFP3, MAGEB16, PAX5, SULF2, NPY6RP, WFDC1, ULK2, RBMS3, MED12L,
HBB, CRIP3, CELA2A, ESYT3, CADM1, FSIP2, RARRES2, VIT, ZNF474, TAC1, JAG1, ATP6V1B1, SEMA3G, TCP11, GPR174, LRAT, NDST4, LPP, BMP6, KLHL10, DCLK3, GSDMA, SLCO4C1, TMEM220, SPON1,
LOC100131496, SYCE1, GJC1, GDAP1L1, PDE10A, SLC13A5, SGCB, SPATA31J1, PAK3, TIMP3, FHOD3, PM20D2, SHROOM2, WNT9B, SOX7, SOX11, ARHGEF33, CHI3L2, PTX4, HGD, POU4F3, MFAP2, KCNS1, ACOX2, NOG,
DPYD, STK31, MMP2, TPD52, CDH7, GZMB, LIPA, SLC1A2, LOX, FGF1, PRG4, HOXC11, DSG3, ANGPTL2, SRRM4, ARK2C, CORIN, CAMK2D, PLA2R1, PPP2R2B, C9orf43, CDS1, SGSM1, PKHD1, GPR152,
CCK, OR2C3, CGB7, MYH6, LPAR1, ZNF469, MGAM, OSCP1, STYK1, SIGLEC14, NLRC3, CCN5, ALPK3, PROC, H1-3, TMEM40, APBB1IP, RASSF8, OPN1SW, GNRH1, PLCH2, LINC02908, KCNK4, FER1L6, SIGLEC6,
CCDC68, COBLL1, NR4A3, POM121L9P, GNAT2, RYR2, STYXL2, CTSO, MAP1LC3A, DYNC2H1, HOXA3, PLA2G4A, CCL25, CSGALNACT1, PLA2G2F, ZNF382, CTRC, HSPB7, HP, CLLU1, SPDYA, IL1B, DNAH12, GALNT9, OR1F2P,
SIGLEC5, JCHAIN, CHADL, CD244, CCND1, CLEC7A, EFEMP1, GPR17, GRIA4, KCNJ16, FAM167A, OTOA, ALOX15, NPY5R, ENPP6, GRM5, TMEM26, TMEM229A, HYDIN, MAP1S, CST7, TPO, FBLIM1, ARMH1, SMO,
RNF183, MATN2, KNDC1, HGFAC, H2AC20, KCNQ5, GATA3, NR5A2, HIF3A, PI15, LDHAL6A, CCDC110, GSG1L, SDR9C7, SORCS2, FYB2, FUT6, SAMD13, TYROBP, ART3, CYP19A1, ZNF618, SCARNA13, CRYBB1, GABRG2,
EPHA1, MARVELD2, CXXC4, CHSY3, LOC100268168, ZIM2, CSF2, PSG4, H2AC4, CX3CL1, HOXA1, FMN2, BTBD17, CEP170P1, PGBD3, MAJIN, NRP2, SPINK13, CACNB4, BAIAP2L2, CATSPERB, AHNAK2, CSH2, NRXN1, IRS2,
TMEM278, ATXN1, MEST, NPM2, ARSD, ATP1A2, VCAN, HHAT, TRAF1, CALCRL, GPR137B, PCDHA6, EPB41L3, IRAK3, RASD2, SLC26A8, DNAH6, MUC5B, B4GALT6, SPP1, SMAD9, GRM4, KLHL31, BARHL1, KDR
